Organism: Homo sapiens
Source: Enrichr library LINCS L1000 Chem Pert
Set type: genes differentially expressed after treatment with a drug or compound
Resource: https://clue.io/

Up-regulated or higher (85):
- C11orf71 (chromosome 11 open reading frame 71)
- ELAVL1 (ELAV like RNA binding protein 1)
- EP400 (E1A binding protein p400)
- IFNA2 (interferon alpha 2)
- ARHGAP28 (Rho GTPase activating protein 28)
- DSG2 (desmoglein 2)
- CENPS (centromere protein S)
- ATP2B1 (ATPase plasma membrane Ca2+ transporting 1)
- CA12 (carbonic anhydrase 12)
- IFNW1 (interferon omega 1)
- ESR1 (estrogen receptor 1)
- AMDHD2 (amidohydrolase domain containing 2)
- AURKA (aurora kinase A)
- H4C4 (H4 clustered histone 4)
- ARHGAP22 (Rho GTPase activating protein 22)
- ANXA2P2 (annexin A2 pseudogene 2)
- BZW1 (basic leucine zipper and W2 domains 1)
- PGRMC1 (progesterone receptor membrane component 1)
- HTT (huntingtin)
- TAF1A (TATA-box binding protein associated factor, RNA polymerase I subunit A)
- ITGB4 (integrin subunit beta 4)
- CARMIL1 (capping protein regulator and myosin 1 linker 1)
- AQP1 (aquaporin 1 (Colton blood group))
- PRCP (prolylcarboxypeptidase)
- CDC14B (cell division cycle 14B)
- UBQLN2 (ubiquilin 2)
- MAPKBP1 (mitogen-activated protein kinase binding protein 1)
- EBF2 (EBF transcription factor 2)
- IL1R1 (interleukin 1 receptor type 1)
- JPT2 (Jupiter microtubule associated homolog 2)
- APMAP (adipocyte plasma membrane associated protein)
- PPP1CA (protein phosphatase 1 catalytic subunit alpha)
- CLDN7 (claudin 7)
- TMEM156 (transmembrane protein 156)
- ACSF2 (acyl-CoA synthetase family member 2)
- ATF1 (activating transcription factor 1)
- PTMA (prothymosin alpha)
- ATP1A1 (ATPase Na+/K+ transporting subunit alpha 1)
- EFHD1 (EF-hand domain family member D1)
- PSMC3IP (PSMC3 interacting protein)
- EN1 (engrailed homeobox 1)
- ANK1 (ankyrin 1)
- CAPN10 (calpain 10)
- PAX4 (paired box 4)
- FAM234B (family with sequence similarity 234 member B)
- H2BC4 (H2B clustered histone 4)
- LOC644450
- EMC7 (ER membrane protein complex subunit 7)
- ITCH (itchy E3 ubiquitin protein ligase)
- TMEM230 (transmembrane protein 230)
- ZNF512B (zinc finger protein 512B)
- BMAL1 (basic helix-loop-helix ARNT like 1)
- ETF1 (eukaryotic translation termination factor 1)
- ERAP1 (endoplasmic reticulum aminopeptidase 1)
- ENPP1 (ectonucleotide pyrophosphatase/phosphodiesterase 1)
- ARID5B (AT-rich interaction domain 5B)
- CCDC59 (coiled-coil domain containing 59)
- BATF (basic leucine zipper ATF-like transcription factor)
- BCAT1 (branched chain amino acid transaminase 1)
- CCND2 (cyclin D2)
- NOS3 (nitric oxide synthase 3)
- ANXA2P1 (annexin A2 pseudogene 1)
- ATXN10 (ataxin 10)
- CEP72 (centrosomal protein 72)
- ARHGAP33 (Rho GTPase activating protein 33)
- ELL (elongation factor for RNA polymerase II)
- CACNG5 (calcium voltage-gated channel auxiliary subunit gamma 5)
- PROM1 (prominin 1)
- PHKB (phosphorylase kinase regulatory subunit beta)
- TBXA2R (thromboxane A2 receptor)
- RNGTT (RNA guanylyltransferase and 5'-phosphatase)
- SMYD3 (SET and MYND domain containing 3)
- HLA-DRA (major histocompatibility complex, class II, DR alpha)
- NALF2 (NALCN channel auxiliary factor 2)
- GBE1 (1,4-alpha-glucan branching enzyme 1)
- NOTCH1 (notch receptor 1)
- CASP6 (caspase 6)
- ARHGAP35 (Rho GTPase activating protein 35)
- BFSP1 (beaded filament structural protein 1)
- HNF4G (hepatocyte nuclear factor 4 gamma)
- CD58 (CD58 molecule)
- BTF3P11 (basic transcription factor 3 pseudogene 11)
- PLCE1 (phospholipase C epsilon 1)
- RAD50 (RAD50 double strand break repair protein)
- TGFB2 (transforming growth factor beta 2)

Down-regulated or lower (42):
CAT DICER1 XRCC4 ABCG1 ZNF365 BNC2 ARSD LYRM1 FZD7 IGFBP1 BGN SLC25A13 IFRD2 KPNB1 ETHE1 TMEM109 CENPC ALOX5AP BBS4 AAGAB BFSP2 ICAM3 BNIP3L ICAM1 BMP7
CRB1 TMEM50A EML3 CEP135 LPGAT1 RFC2 HSP90B1 PHGDH APRT CANT1 KLF9 NUP133 SPR STAT5B NPRL2 GAS2 DBI

Gene list: CPD003 PC3 6H-proscillaridin a-10.0
